Gene list: 3d ADP
Species: Rattus norvegicus
Database: Enrichr library TG GATES 2020
Set type: genes differentially expressed in rat or human cells and tissues after a compound
Resource: https://toxico.nibiohn.go.jp/english/

Genes (87):
- Aurka (aurora kinase A)
- Aurkb (aurora kinase B)
- Bub1 (BUB1 mitotic checkpoint serine/threonine kinase)
- Ccna2 (cyclin A2)
- Ccnb1 (cyclin B1)
- Ccnb2 (cyclin B2)
- Cdc20 (cell division cycle 20)
- Cdc25b (cell division cycle 25B)
- Cdca3 (cell division cycle associated 3)
- Cdkn2c (cyclin-dependent kinase inhibitor 2C)
- Cdkn3 (cyclin-dependent kinase inhibitor 3)
- Cenpf (centromere protein F)
- Cenpk (centromere protein K)
- Cenpw (centromere protein W)
- Cers6 (ceramide synthase 6)
- Cks2 (CDC28 protein kinase regulatory subunit 2)
- Cpap (centrosome assembly and centriole elongation protein)
- Cyp26b1 (cytochrome P450, family 26, subfamily b, polypeptide 1)
- Cyp3a23-3a1 (cytochrome P450, family 3, subfamily a, polypeptide 23-polypeptide 1)
- Cyp3a9 (cytochrome P450, family 3, subfamily a, polypeptide 9)
- Cyp4a8 (cytochrome P450, family 4, subfamily a, polypeptide 8)
- Depdc1 (DEP domain containing 1)
- Dhrs1 (dehydrogenase/reductase 1)
- Dlgap5 (DLG associated protein 5)
- Ect2 (epithelial cell transforming 2)
- Eif4ebp3 (eukaryotic translation initiation factor 4E binding protein 3)
- Eml1 (EMAP like 1)
- Espl1 (extra spindle pole bodies like 1, separase)
- Fabp7 (fatty acid binding protein 7)
- Fam149a (family with sequence similarity 149, member A)
- Fam3c (FAM3 metabolism regulating signaling molecule C)
- Gcnt2 (glucosaminyl (N-acetyl) transferase 2)
- Haus4 (HAUS augmin-like complex, subunit 4)
- Hmmr (hyaluronan-mediated motility receptor)
- Hnrnpu (heterogeneous nuclear ribonucleoprotein U)
- Id4 (inhibitor of DNA binding 4)
- Kif11 (kinesin family member 11)
- Kif18b (kinesin family member 18B)
- Kif20a (kinesin family member 20A)
- Kif20b (kinesin family member 20B)
- Kif22 (kinesin family member 22)
- Kif23 (kinesin family member 23)
- Kifc1 (kinesin family member C1)
- Klf6 (KLF transcription factor 6)
- Knstrn (kinetochore-localized astrin/SPAG5 binding protein)
- Krt87 (keratin 87)
- Cdk1 (cyclin-dependent kinase 1)
- Lepr (leptin receptor)
- Mad2l1 (mitotic arrest deficient 2 like 1)
- Micu2 (mitochondrial calcium uptake 2)
- Mis18a (MIS18 kinetochore protein A)
- Mki67 (marker of proliferation Ki-67)
- Mmd2 (monocyte to macrophage differentiation-associated 2)
- Mmgt1 (membrane magnesium transporter 1)
- Ncaph (non-SMC condensin I complex, subunit H)
- Nr0b2 (nuclear receptor subfamily 0, group B, member 2)
- Nuf2 (NUF2 component of NDC80 kinetochore complex)
- Nusap1 (nucleolar and spindle associated protein 1)
- Pabpn1 (poly(A) binding protein, nuclear 1)
- Parp4 (poly (ADP-ribose) polymerase family, member 4)
- Parpbp (PARP1 binding protein)
- Pbk (PDZ binding kinase)
- Pclaf (PCNA clamp associated factor)
- Prc1 (protein regulator of cytokinesis 1)
- Racgap1 (Rac GTPase-activating protein 1)
- Rbfox2 (RNA binding fox-1 homolog 2)
- Rbm39 (RNA binding motif protein 39)
- Rrm1 (ribonucleotide reductase catalytic subunit M1)
- RT1-Ba (RT1 class II, locus Ba)
- Sack1d (scaffolding CK1 anchoring protein D)
- Sema3c (semaphorin 3C)
- Shcbp1 (SHC binding and spindle associated 1)
- Ska1 (spindle and kinetochore associated complex subunit 1)
- Slfn5 (schlafen family member 5)
- Spc24 (SPC24 component of NDC80 kinetochore complex)
- Spc25 (SPC25 component of NDC80 kinetochore complex)
- Ssr3 (signal sequence receptor subunit 3)
- Dst (dystonin)
- Sv2b (synaptic vesicle glycoprotein 2b)
- Tacc3 (transforming, acidic coiled-coil containing protein 3)
- Top2a (DNA topoisomerase II alpha)
- Traf6 (TNF receptor associated factor 6)
- Tubb6 (tubulin, beta 6 class V)
- Ube2c (ubiquitin-conjugating enzyme E2C)
- Ube2t (ubiquitin-conjugating enzyme E2T)
- Ugt2b1 (UDP glucuronosyltransferase 2 family, polypeptide B1)
- Wdr46 (WD repeat domain 46)
